Set: Hif1A Selectively Supports Kd GSE156942 1
Species: Homo sapiens
Database: Enrichr library RNAseq Automatic GEO Signatures Human
Study: GSE156942
Set type: genes differentially expressed between conditions of a GEO RNA-seq study

Up-regulated or higher (250):
ABI2, ACAP1, ADM, AGBL5, AK4, AKR1B10, ANKRD37, ANKZF1, AP003419.11, AP3S1, ARFGAP3, ARRDC3, ASNS, ATF4, ATP23, ATP6V1B1, ATP9B, BBS10, BCKDHA, BCL9, BHLHE40, BLTP3B, BMS1P1, BNIP3, C16orf89,
C1orf122, C8orf44, CA9, CANX, CCDC47, CEP20, CLDND2, CLK1, COXFA4L2, CPT1B, CREBRF, CRYAB, CSNK1A1, CYP4Z2P, DARS1, DDIT3, DDIT4, DEDD2, DGCR6, DHX40, DLGAP4, DMXL1, DNAH11, DPH1, DYNC2I1,
EEF1AKMT2, EHF, EIF3CL, ELL2, ENO1, ENO2, EPPK1, ERO1A, EXOSC5, FAM13A, FAM156A, FAM162A, FAM174A, FAN1, FBXO21, FBXW8, FLCN, FOS, GADD45A, GARRE1, GBE1, GID8, GMPS, GPC3, GPI,
GRB7, GRPEL2, H2BC5, HERPUD1, HEY1, HIF1A, HILPDA, HK2, HOOK2, HSPA5, IFI27, IFIT2, IGHVII-30-43, IGSF8, ISG15, JMY, KDM3A, KDM4C, KLHDC10, KMT2C, LIN37, LPIN3, LRRC41, LRRK1, MADD,
MAST1, MBLAC2, MED8, METTL23, MIF, MINDY2, MOGAT2, MPZL3, MTMR3, MTR, MUC5B, MXD1, MZF1, NAIP, NARF, NDRG1, NECTIN4, NELFA, NFKBIA, NOMO2, NOP53, NR4A1, NSMCE4A, NUDT17, NUMA1,
OAS1, OAS2, OASL, OGA, OSER1, P4HA1, PARL, PCBP1, PCGF3, PCSK5, PDK1, PFKFB3, PFKFB4, PFKP, PGK1, PGM1, PI4KAP2, PIGA, PIGL, PIM3, PLB1, PLPPR2, PNISR, PNRC1, POFUT2,
POFUT4, POMGNT1, PPP1R15A, PPP1R2, PPP1R3B, PPP1R3E, PRDM4, PRRC2A, PWWP2B, QPCTL, RAB21, RAI1, RANBP10, RAPGEF6, RBAK, RBCK1, RBPJ, RCOR3, REEP6, RFFL, RIPK2, RIPK4, RNF41, RNF44, RNMT,
RORA, RORC, RP11-33B1.1, RP11-419C5.2, RP11-423H2.1, RP11-453E17.3, RP11-468E2.1, RP11-468E2.4, RPF2, RRP7BP, RSRP1, SCO1, SDHAP1, SEC24A, SELENOK, SH3BP2, SHMT2, SLC25A36, SLC25A37, SLC29A1, SLC2A1, SLC3A2, SLC5A1, SLC71A1, SLCO4A1,
SNAPC3, SNIP1, SNX27, STAT2, STAT6, TBC1D10A, TBC1D8B, TCP11L2, TET2, TGDS, THAP2, THAP8, TIPARP, TMEM167B, TMEM259, TNFRSF10B, TPD52, TRMU, TRPT1, TSLIG2, TTC17, TTLL4, TUT4, TYMP, UBA7,
UBXN7, UPK3BL1, USP18, VEGFA, ZCCHC7, ZDHHC17, ZFPL1, ZMIZ2, ZMYM2, ZNF160, ZNF169, ZNF181, ZNF26, ZNF292, ZNF331, ZNF333, ZNF395, ZNF490, ZNF529, ZNF550, ZNF574, ZNF581, ZNF599, ZNF654, ZP3

Down-regulated or lower (250):
ABCB8, ABCF1, ABRACL, AC002398.9, ACOT9, ACTR1A, ADGRG1, AGA, AGPAT3, AK1, AKTIP, ALKBH3, ANKRD22, ANXA1, AP5M1, APPL2, ARHGDIB, ARID5B, ARPC5, ARRB1, ATP5F1E, ATPSCKMT, BCAS1, BORCS8, BRCC3,
BRI3BP, BUB1B, C9orf78, CACUL1, CALM3, CARMIL1, CASP3, CASP7, CBX5, CCNE2, CD58, CDC6, CDCA5, CDK1, CDK2AP1, CDKN3, CENPF, CENPL, CENPO, CENPW, CFL1, CHAF1B, CIAO2A, CKAP2, CLDN4,
COPS9, CSNK1G1, CSPP1, CTC-435M10.3, DARS2, DCTPP1, DDX39B, DEPDC1, DERL2, DHCR7, DHFR, DHX9, DLGAP5, DNAJC25-GNG10, DOLK, DUSP22, EBP, EDN1, EEF1E1, EEF2KMT, EIF3C, EIF5B, EIPR1, ENAH, ERCC8,
FAABTP, FAM111B, FANCL, FBXL3, FDFT1, FDPS, FDX2, FEN1, FKBP9, FOXRED1, FTSJ3, GATB, GDPD3, GNG10, GPATCH4, GPHRB, GSKIP, GTF2H2, GTF2IP4, H2AZ2, H4C3, HAUS8, HCCS, HDIP1, HELLS,
HMGB1P5, HMGB3, HMGCS1, HMOX2, HSD17B10, HSD17B7, IDI1, ING3, ITGAE, IWS1, KIF13B, KIF23, KIFC1, KPNA2, LNP1, LRIG2, LSR, LTV1, LUZP1, LYPD6B, MAPK9, MBOAT2, MCM10, MCM3, MCM6,
MCM7, MELK, MFAP1, MISO1, MKI67, MKKS, MPPE1, MRPL52, MRPS6, MTATP6P1, MVD, NAA15, NAALADL2, NAGA, NCAPG, NCAPG2, NCAPH, NDUFAF5, NDUFAF6, NDUFS6, NENF, NFYB, NPC2, NPHP1, NTN4,
NUDT5, NUSAP1, NVL, OSGEP, PALLD, PAQR4, PBRM1, PBXIP1, PCBD2, PCLAF, PCNA, PDGFRL, PDP2, PECR, PEPD, PEX11B, PHOSPHO2, PIGG, PIK3R3, PLEKHA5, PLEKHS1, PLK1, PLS1, PMP22, POLE2,
PPM1G, PRC1, PRICKLE4, PRKRIP1, PRPSAP2, PSMD1, RAB22A, RABIF, RAD51AP1, RBFOX2, RBMS1, RFC3, RMND5B, RNF115, RNF26, RPGRIP1L, RRM2, RSU1, S100A13, S100A16, S100A4, SC5D, SERF1A, SET, SFXN2,
SHCBP1, SKA2, SLC10A3, SLC20A1, SLC25A12, SLC25A44, SLC29A3, SLC38A6, SLC4A11, SMC2, SMC4, SPATS2, SPC25, SPDL1, SPRTN, SPTBN1, SRRT, SRSF1, ST6GALNAC1, STMN1, SULT1A4, SUV39H2, SYNJ2BP, TAF9B, TAX1BP3,
TEX261, TIMM10, TIMM8B, TMSB4XP4, TNFRSF19, TRIM34, TSPAN1, TSPAN17, TST, TUBA1A, TUBB, UBE2A, UBE2T, USB1, VAMP7, VPS50, VTCN1, WDR76, ZMPSTE24, ZNF124, ZNF227, ZNF273, ZNF695, ZNG1A, ZWINT
